Organism: Rattus norvegicus
Source: Enrichr library DrugMatrix
Set type: genes differentially expressed in rat or human cells and tissues after a compound
Resource: https://ntp.niehs.nih.gov/drugmatrix/

Up-regulated or higher (295):
Hsd17b10, Psme4, Ak2, Ece1, Polg2, Tbca, C17h6orf62-ps1, Ltap1, Cpt1a, Arl8b, Creg1, Tars1, Smpdl3a, Pdia5, As3mt, C4bpa, Cxcl1, Swsap1, Ndufa5, Psmb4, Ivns1abp, Sds, Srd5a1, Rida, Gnmt,
Rbbp7, Cyp7a1, Rnase4, Tm9sf2, Fbxo9, Nit1, Atp1b1, Clta, Lep, Eif5, Minpp1, Mtarc2, Cp, Osbpl9, Rsrc2, Pxmp4, Mogs, Ube2b, Psma4, Ndufa3, Rpl23, Cct2, Apoa2, Lrp1, Pmpca,
Ttn, Mtss1, Tat, Ctsh, Nell1, C3, Ebpl, Sult1e1, Clpx, Cyp3a18, Kat2b, Tmed9, Klrb1f, Eef1b2, Pkp2, Adtrp, Adora3, Ppp2cb, Sumo3, Clu, Map2k5, Trak1, Furin, Khk, Hmgb1,
Atg12, Pah, Enc1, Pnpla2, Fmo3, Msrb1, Pcolce, Selenop, Glul, Slc37a4, Abcb11, Cdh17, LOC679725, Lurap1l, Ethe1, Retreg1, Serpina3n, Snx5, Tmem256, Cdv3l1, Fmo5, Pfkfb1, C2, Gck, Psma5,
Cul3, Sdf2l1, Cxcl2, Azgp1, Ubl3, Als2cl, Lamtor2, Itpa, Sdf4, Avpr1a, Rab17, Klf9, Bcas2, Rnd2, Mtarc1, Stat3, Adhfe1, Gch1, Alas1, Bckdhb, Glod5, Npc2, Dnase1l3, Mfsd2a, Ammecr1l,
Wbp1l, Dpys, Spp2, Prxl2b, Lgals3bp, C1qa, Lmbrd1, Tmem14c, Emc3, Vtn, Serping1, Tmem150a, Bnip3l, Acsl4, Ahcy, Itih3, Mrpl15, Nrbp2, Ppa1, Ypel3, Slc38a2, Pgcka1, Mtx2, Tsku, Zfp189,
Hacl1, Egfr, Gckr, Rps17, Notch1, Tob2, Churc1, Aadat, Mrpl32, Nupr1, Sparc, Ppcs, Insig2, Pxmp2, Hhex, Gbe1, Eif2s2, Babam2, Tmem205, Nudt4, Acaa1b, Cfap20, Atp5f1a, Cfi, Apoa5,
Timm10, Tmem176a, Atp5mc1, Zfand2b, Adra2b, Rbis, Aspg, Pemt, Psmb7, Ugdh, Dnaja2, Acta2, Rps3a, Sdc2, Pecr, Rps6, Zfp354a, Hmgn1, Isca2, Mrpl16, RGD1563521, Nt5e, Bend5, Itih4, Ctla2a,
Cavin3, Zc3h15-ps3, Tacr1, Fth1, Il6r, Atp5f1c, Fetub, Kdelr1, Zfand6, Ednra, C9, Pccb, Ehhadh, Fasn, Mgat4b, Cox7b, Cstb, Rcl1, Apcs, Son, Pck1, Ran, Tmem50a, Uqcrh, Rps20,
Eef2, Eif4a1, Orm1, Sar1b, Eif2s1, F10, Serpina10, Pnp, Cdo1, Tyrobp, Rapgef5, Psmb3, Timm8a1, Vdac3, Prph, Puf60, RGD1309362, Ube2g2, Chka, Lamp1, Gspt1, Atp5mf, Cdc50a, Calml5, Ntmt1,
Aif1, Etf1, RGD1565889, Zfp688, Rarres2, Scp2, Fcna, Tpt1, Cmtr1, Hao2, Ctsl, Cpb2, Ccl6, HSD3B, Mrpl41, Tgoln2, Rps11, F5, H1f0, Hsd17b6, Pkdcc, Mrps35, Klkb1, Papss2, Myh9,
Washc3, Smim14, Hp, Prmt9, Fabp1, Arg1, Rpl32, Ap1ar, Amfr, Cks2, Rps8, Cd302, Txn1, Tcp1, Apoc1, Mat1a, Pon1, Marchf6, Urah, Grpel1

Down-regulated or lower (305):
Galnt11, Canx, Serf2, Mrps5, Cxcl12, Hsd17b2, Mpst, Mal2, Csad, Acaa2, Tgm2, Ephx2, Cxxc5, Cept1, Ces1c, Mrfap1, C1h19orf12, Snrnp25, Acox1, Tfrc, Ebp, Slc2a2, Tmem97, Stard10, Cd14,
Prdx1, Tst, Ca3, Urod, Enpp1, Phlda3, C5h1orf210, Abhd14b, Amacr, Fgf9, Gucy1b2, Pgrmc1, Asic3, Osgin1, Snrnp27, Gstm1, Gsta3, Pmvk, Bet1, Aldh3a2, Abtb2, Fads1, Mpc1, Taldo1, Ssna1, Btg2,
Pnrc1, Nrep, Slco1a1, Ier2, Rpl12, Creld2, Idi1, Echs1, Plpp3, Decr1, Pgap6, Eif4g2, Dio1, Mdh2, Baat, Inmt, Id3, Hmga2, Slc16a1, Abi1, Serpina3c, Cyp2e1, Zfp36, Gadd45a, Rrp7a,
Slc25a3, Tubb4b, Stmp1, Slc34a2, Ppp4r3a, Stmn1, Sc5d, Rps10, Ugp2, Apoe, Pgrmc2, Cyp2c22, Nfe2l2, Ephx1, Crot, Cmc1, Psme1, Cyp3a23-3a1, Chac1, Stac3, Agxt2, Gnpnat1, Kank1, Cbs, Ctsc,
Slc25a25, Lman1, Cth, Katnbl1, Acads, Akap4, Gstt3, Col18a1, Gsta2, Cyp2c6, Bri3, Mvd, Adh4, Cideb, Luc7l2, Helz2, Maob, Mif, Spcs3, Acadl, Uqcrc2, Comt, Hacd2, Prdx4, Icam1,
Hadhb, Dpyd, Papola, Bag3, Hpn, Cyp17a1, Serpina3m, Adh1c, Psmg1, Plg, G6pc1, Id2, Gdi2, Pdia3, Ugt2b15, Timm23, Hspb8, Bkgd, Upb1, Pdk2, Sigmar1, Stt3b, Rpl29, Sod1, Rpsa,
Lamp2, Etfb, Dhtkd1, Pklr, Ldha, Tmbim6, Akr7a3, Alad, C1qbp, Slc6a13, Dusp11, Rpl6, Trappc13, Cycs, Vegfa, Prodh2, Fmo1, Tmed2, Nedd4, Rmnd5a, Slc25a30, Fh, Abcb6, Lrp11, Nr1h4,
Ndufb10, Gjb1, P4hb, Rcbtb2, Hadh, Vps51, Ptgr1, Vkorc1, LOC120101643, Pabir1, Asgr1, Cdc42, Cyp4f6, Ldhal1, Ddc, Tubb5, Atf3, Atp5f1d, Tfg, Akr1c14, Kynu, Copa, Tuba1b, Mgst1, Gclc,
G0s2, Atp5mc3, Nipsnap1, Uso1, Reep6, Kdelr2, Rpl39, Faap24, Tnfsf12, Rab38, Esd, Acadm, Acox2, Psma2, Gclm, Rpl10, Atp5pb, Hspa5, Atp5mc2, Rb1, Bola1, Ifrd1, Slc22a18, Otc, Fem1b,
Msmo1, Hspa8, Kcna2, RGD1565157, Mst1, Ak3, Tram1, Tspan12, Tsc22d1, Akr1d1, Psma1, Glyatl2, Slc27a2, Suclg1, Zfp36l1, Rack1, Smad5, Mrpl17, Cyp2c11, Alb, Shmt2, Pigr, Haao, Manf, Prkd3,
Acsl1, Coq9, Ces1e, Sult2a1, Serp1, Cope, Rfc1, Pgk1, Ibsp, Ndel1, Gstp1, Cyb5a, Nsdhl, Ang, Oaf, Hspe1, Ghdc, Cyp51, Selenoi, Apoa1, Ei24, Cpeb4, LOC685548, Fahd2a, Cox5a,
Tln2, Fos, Eci3, Slc10a1, Psmd6, Selenbp1, Gamt, Fah, Ndufs7, Hal, Acsl3, Fabp7, Pdia4, Inhbe, Lage3, G3bp2, Jun, Smpd1, Serpini2, Mbl1, Rbp1, Rps15, Adipor2, Tent2, Grhpr,
Arhgef19, Rps19, Atp5po, Pts

Set: Oxyquinoline-68 mg/kg in Corn Oil-Rat-Liver-3d
